BRD-K84937637_A-275_PC3_6.0_h_10.0_um
Homo sapiens, Harmonizome dataset LINCS L1000 CMAP Signatures of Differentially Expressed Genes for Small Molecules

Set type: small molecule perturbation
Association: gene-small molecule associations by differential expression of gene following small molecule perturbation
Measurement: gene expression by L1000 assay

Increased expression (34):
- 1060P11.3
- ARMCX2 (armadillo repeat containing X-linked 2)
- CADM1 (cell adhesion molecule 1)
- CD24 (CD24 molecule)
- CD52 (CD52 molecule)
- CD9 (CD9 molecule)
- CDC50B (cell division cycle 50 P4-ATPase accessory subunit B)
- COL2A1 (collagen type II alpha 1 chain)
- CPA3 (carboxypeptidase A3)
- CXCL13 (C-X-C motif chemokine ligand 13)
- DLK1 (delta like non-canonical Notch ligand 1)
- ENPP1 (ectonucleotide pyrophosphatase/phosphodiesterase 1)
- FOLR1 (folate receptor alpha)
- FTH1 (ferritin heavy chain 1)
- GDF15 (growth differentiation factor 15)
- HERPUD1 (homocysteine inducible ER protein with ubiquitin like domain 1)
- HMOX1 (heme oxygenase 1)
- HSPA13 (heat shock protein family A (Hsp70) member 13)
- IFNAR1 (interferon alpha and beta receptor subunit 1)
- ITM2C (integral membrane protein 2C)
- JCHAIN (joining chain of multimeric IgA and IgM)
- LDOC1 (LDOC1 regulator of NFKB signaling)
- MTSS1 (MTSS I-BAR domain containing 1)
- NPTX2 (neuronal pentraxin 2)
- NT5E (5'-nucleotidase ecto)
- PAPSS2 (3'-phosphoadenosine 5'-phosphosulfate synthase 2)
- PCK1 (phosphoenolpyruvate carboxykinase 1)
- PEG10 (paternally expressed 10)
- POSTN (periostin)
- SAMSN1 (SAM domain, SH3 domain and nuclear localization signals 1)
- SCGB1D2 (secretoglobin family 1D member 2)
- SDC4 (syndecan 4)
- TMSB15A (thymosin beta 15A)
- VCAM1 (vascular cell adhesion molecule 1)

Decreased expression (23):
- F3 (coagulation factor III, tissue factor)
- RNF167 (ring finger protein 167)
- RRP12 (ribosomal RNA processing 12 homolog)
- SPON2 (spondin 2)
- CNDP2 (carnosine dipeptidase 2)
- CHPT1 (choline phosphotransferase 1)
- PALLD (palladin, cytoskeletal associated protein)
- KYNU (kynureninase)
- PROM1 (prominin 1)
- PMEPA1 (prostate transmembrane protein, androgen induced 1)
- ATF5 (activating transcription factor 5)
- RPS6KA1 (ribosomal protein S6 kinase A1)
- UBE3C (ubiquitin protein ligase E3C)
- FABP5 (fatty acid binding protein 5)
- CLTB (clathrin light chain B)
- MMP7 (matrix metallopeptidase 7)
- UBE2S (ubiquitin conjugating enzyme E2 S)
- EIF4B (eukaryotic translation initiation factor 4B)
- PEBP1 (phosphatidylethanolamine binding protein 1)
- TACSTD2 (tumor associated calcium signal transducer 2)
- ENC1 (ectodermal-neural cortex 1)
- OLFM4 (olfactomedin 4)
- JPT1 (Jupiter microtubule associated homolog 1)
